Organism: Homo sapiens
Source: Harmonizome dataset NIBR DRUG-seq U2OS MoA Box Gene Expression Profiles
Set type: drug perturbation
Association: gene-drug perturbation associations by differential expression of gene following drug perturbation
Measurement: gene expression by RNA-seq

Increased expression (6):
- TIMM8B (translocase of inner mitochondrial membrane 8 homolog B)
- CHMP2A (charged multivesicular body protein 2A)
- SELENOW (selenoprotein W)
- NDUFAF3 (NADH:ubiquinone oxidoreductase complex assembly factor 3)
- C1orf122 (chromosome 1 open reading frame 122)
- SHC1 (SHC adaptor protein 1)

Decreased expression (7):
- DHRS2 (dehydrogenase/reductase 2)
- RRM2 (ribonucleotide reductase regulatory subunit M2)
- EWSR1 (EWS RNA binding protein 1)
- INHBA (inhibin subunit beta A)
- UBE4B (ubiquitination factor E4B)
- TTLL4 (tubulin tyrosine ligase like 4)
- PDCD10 (programmed cell death 10)

Gene set: BC-15-MR23_1uM
Dose=1uM, Masitinib, Angiogenesis Inhibitors;FGFR3 Inhibitors;Inhibitors of Signal Transduction Pathways;KIT (C-KIT) Inhibitors targeting FGFR3, KIT (Novartis, 10074640)
Link: https://pubchem.ncbi.nlm.nih.gov/compound/10074640
